Organism: Mus musculus (genes given as human orthologs)
Source: ChEA3 benchmark signatures
Content: genes that go up after a single transcription factor is knocked out, knocked down or overexpressed (GEO study)

Genes (342):
ABRAXAS2 ACADL ACADM ACVR1B ADAT2 ADGRA2 AGO4 ALDH2 ALDH5A1 ANGEL1 ANP32B ANXA4 AP4M1 ARHGAP18 ARHGEF18 ARK2C AUH BEX4 BLVRB BMAL1 BORA CAAP1 CARF CASTOR1 CBR3
CCDC14 CCDC15 CCDC163 CCDC18 CCDC34 CCDC71L CCDC77 CCNJL CDC25B CDC25C CDCA2 CDCA5 CDCA7 CEBPG CENPA CENPE CENPF CENPH CENPI CENPL CENPM CENPP CENPU CENPW CEP44
CEP55 CEP57 CEP72 CHD1L CHEK1 CHEK2 CHKA CHPT1 CILK1 CNN2 CNTRL COPZ2 CRYZ CSRP2 CXCL10 CYP39A1 DDX19A DDX52 DECR1 DEPDC1B DEPDC7 DES DNAJC18 DNAJC27 DZIP1
E2F6 ECHDC1 ECI2 EFCAB7 EFHC2 EID1 EIF4A2 EME1 ERAL1 ESCO1 ESX1 EXOG FAM185A FBXO5 FBXW4 FILIP1 FOXD1 FXYD1 GAR1 GAS5 GBA2 GCA GEMIN2 GEMIN6 GGCT
GINS1 GLOD5 GOLIM4 GPSM2 GSTA4 GSTK1 GYS1 H2AC4 H2AZ2 HAUS5 HDAC9 HERC6 HHAT HNRNPH3 HPSE HYCC2 IFITM3 IFT80 IMPDH2 INCENP INSL6 IRAK3 ISG20L2 KATNAL1 KATNBL1
KCNAB1 KCNK5 KDELR3 KIF11 KIF14 KIF15 KIF23 KIF2C KLHDC1 LFNG LIPA LIX1L LRRC49 MAGEA5P MAGOHB MALT1 MAP3K1 MAPKAPK2 MATN3 MDP1 MELK METTL1 METTL16 METTL18 MFGE8
MGARP MIR15A MIR15B MIR19A MIR27B MIS18A MLLT3 MND1 MPP7 MRE11 MRI1 MRPL19 MRPL45 MRPS27 MRRF MSANTD2 MTFR2 MTHFD2L MYBL2 MYO1B NAALAD2 NAPB NCAPG2 NDC1 NDC80
NDE1 NEIL3 NEMP1 NEXN NFATC2IP NFIL3 NFYB NME4 NQO1 NSF NSL1 NSUN6 NSUN7 OARD1 OSBPL1A PALB2 PARP11 PASK PATE2 PAX3 PCDHB10 PCDHB11 PCDHB2 PCDHB3 PCDHB4
PCDHB9 PCTP PFDN5 PFKFB3 PGBD5 PHYHD1 PIK3CB PKIA PLAG1 PLEK2 PLEKHF1 PLTP PMS1 POLQ PPFIBP2 PPID PPP1R15A PPY PRIM1 PRKD2 PRKG1 PSRC1 PTGFRN PTGR1 PTGR3
PTPN21 QTMAN QTRT2 RAB30 RAB32 RABL3 RAD51B RAD54B RAD54L RAD9A RASGEF1A RBM12 RBM17 RBPMS RCBTB1 RENBP REST RFC3 RGS10 RHEBL1 RHOB RIDA RND3 RNF169 RNY3
RPAIN RPL13A RPL22L1 RUFY1 SAAL1 SCLT1 SCML2 SCP2 SDE2 SESN3 SGK1 SH3YL1 SKA3 SLC25A30 SLC43A1 SMC4 SNHG5 SNORA21 SNORA65 SNORA75 SNORD15A SNORD1B SNORD32A SNORD33 SNORD37
SNORD42B SNORD49A SNORD53 SNORD57 SNORD61 SNORD68 SNRNP48 SOAT1 SOX11 SPAG5 SPATA6 SPATS2 SPDL1 SPICE1 SPTSSA SQOR SRBD1 SRD5A1 SRSF4 SRXN1 SURF1 TAF1A TAMALIN TBC1D31 TCF19
TDG TERF1 TFAM TFDP2 TGIF1 TIMP3 TINF2 TJP2 TLR3 TMA16 TMEM144 TMEM63A TMEM71 TPK1 TRIB3 TRIM23 TRIM59 TRIT1 TRMT13 TRPT1 TTC12 TTC39C TTK TUBE1 TUFT1
TXNIP UHRF2 USP25 USP44 UTP14A VAV3 WDR17 WDR31 WLS XPA YIF1B ZBED3 ZC3H8 ZFAND1 ZHX2 ZRANB3 ZSWIM7

Experiment: POU3F3 KD MOUSE GSE62033 CREEDSID GENE 2618 UP
